Gene list: Cavenous Normal Glucose Condition GSE146078 1
Species: Mus musculus
Database: Enrichr library RNAseq Automatic GEO Signatures Mouse
Study: GSE146078
Set type: genes differentially expressed between conditions of a GEO RNA-seq study

Up-regulated or higher (250):
Idh1, Bkgd, Gm14542, Adam23, Gm16077, Trf, Enpp1, Gm6710, Fndc3c1, Dgat1, Calr3, Sfrp4, Slfn8, Cxcl2, Slc22a23, Htr1f, Cfh, Prdx6, Abcc4, Il1rl1, Aldh3a1, Glyat, Sgtb, Ell3, Cxcl3,
Dio2, Mmp19, Itih5, Ccl8, Slfn4, Tcp10b, Slc6a12, Cyp2f2, Tmem255a, Cracr2a, Olr1, Best1, Il1a, Atp6-ps, Pde11a, Pappa2, Crem, Paics, Sntb1, Il15ra, Saa3, Apob, Sptssb, Vcam1, Fyco1,
Igfbp5, Adcy5, Gm9791, Alpl, Krt23, Pctp, Cxcl9, Cyb5a, Mageh1, Unc93a2, Lvrn, G0s2, Esm1, Ly6c1, Spink5, Pdzrn4, Tlr2, Trpa1, Ptger2, Ednrb, Itga8, Or51e2, Ces1f, Psme2, Oprk1,
Pde1a, Asb11, Medag, Ereg, Gstp2, Ranbp3l, AF529169, Elmod2, Tac1, Cd55, Lyst, Nts, Gm15429, C1qtnf7, Emc2, Acod1, Tmem100, S100a8, Mpp1, Vat1l, Gsta4, Gm37988, Saa4, Fas, Pcx,
Gstp1, Slc22a4, Abca1, Atp8b4, Draxin, Srxn1, Nupr2, Stat1, Birc3, Fabp7, Kif21a, Prdx1, Slfn2, Tmem266, Got1l1, Ankk1, Tmem38b, Lrba, Il6, Slc6a14, Kng2, Ptprz1, Pcsk5, Haghl, Epgn,
Kcnj8, Frrs1l, Gpm6b, Gclm, Slc10a6, Lrig3, Enpep, G6pdx, Slc25a25, Cep126, Ccl7, Kcnq3, Cd14, Slc7a11, Arxes1, Dynlt1b, Pabpc1l2b, Nxph1, Ptprd, Hfe, Zfp458, F830016B08Rik, Cdcp1, Bckdhb, Kcnk10,
Hsph1, Dusp2, Saa2, Parm1, Cxcl1, Ifitm6, Unc45b, Vcan, Fabp4, Rorb, Cfb, Ldhd, Scd1, GM43796, Gm18014, Il11, Gm6206, Zc3h12c, Snap25, Cyp1a1, Rcl1, Pde4b, Mt3, Sfxn5, Dynlt1f,
Gclc, Tgm3, Gsta3, Blvrb, Pde10a, Gbp5, Ldb2, Nqo1, D16Ertd472e, Cbr3, Sod2, Tnfsf11, Sprr2g, Trdc, Mgst2, Itgb8, Gk, Tlr4, Syt13, Sptlc2, U90926, Epn2, Nmb, BC023105, Kcne4,
Camp, Tarm1, Saa1, Abcb4, Cxcl10, Slc6a9, Akr1b1, Fibin, Pde4d, Scp2, Mocs1, Rnf180, Nrg1, Vmn1r-ps128, Unc93a, IL1F9, Ugt1a9, Csf3, Arg2, Enpp4, Alb, Slc1a3, Slpi, Hgf, Krt24,
Gm8203, Vsig8, Gm44245, Irs2, Bmp5, Gart, Irak3, Fbxo2, Fam221b, Mmp3, Adgrl2, Pla2g2d, Heph, Gpcpd1, Aldh6a1, Cntnap2, Gm11841, Hspa4l, Ptgir, Dnmt3l, Pla2g4a, Rida, mt-Nd3, Prokr1, Dapk1

Down-regulated or lower (250):
Itga6, Gys1, Mlph, Flt1, Pbp2, Ppp1r3e, Kcnk2, Plod2, Dpf1, Rgs11, Prune2, Gm13464, H2-T11-ps, Gjb3, Gpr35, Gpr15lg, Muc2, Amotl2, Adm2, Lox, Rragd, Afap1l1, Nat8l, Sertad1, Ache,
Cpa4, Tmem74b, Mgarp, Tubb3, Fstl3, Tgfb1i1, Jakmip3, Shb, Gfra4, Sncb, Ovol1, Pabpc1l2a, Lce1g, Crebl2, Xirp2, Spag8, Amz1, Ppp1r3b, Fcrlb, Bhlhe41, Hk1, Bhlhe40, Gnaz, Sox9, Map3k1,
Foxn1, Lgr6, Fgf11, Dpp6, Selenbp1, C730034F03Rik, Lbh, Gm5859, H2-Q7, Tmcc3, Isg20, Ptprt, Mboat2, Fkbp1b, Vstm5, Bcl6b, Ncam1, 1700001O22Rik, Gipr, Usp13, Syce2, Aimp2, Ankrd1, Ramp1, Slc2a1,
Plod1, Arrb1, Rgcc, Cfap20dc, Ciart, Prkab2, Ccn2, Egr3, Cxcl12, St8sia3, Slc27a3, Fam184b, Hbegf, Duox1, H2-Ab1, Gm5108, Fbl-ps2, Ero1a, Cited2, Celf2, Arhgap22, Prtn3, Rnf208, Rgr, Oit3,
Cpne6, Abtb2, Mmp24, Kank4, Nptx1, Fam78b, Npas4, Pgp, Syp, Dtna, Rab33a, Chrnb1, Kprp, Espn, Rnf217, Tbl2, Gfap, Atg9b, Lce1h, Bag2, Stmn2, Phf24, Pgbd1, Abtb3, Mthfd1l,
Apoo-ps, Lingo1, Ffar4, Hip1r, Cacna1h, Angptl4, Hilpda, Tafa2, Gm13292, Gjb4, Polr3g, Smtnl2, Kbtbd11, Fzd7, Stc2, Tbc1d30, Aldoc, Plxna4, Ddah1, Timp3, Pdk1, Vim, Lims2, Plppr3, Pgcka1,
Spg21, Ak4, Spidr, Hes6, Galnt17, Ndp, Bend5, Pcgf5, Adra1b, Serpine1, Thbs1, Triobp, Mxi1, Pkd2l2, Disc1, Bend6, Eif1b, Gm5403, Trhde, Dlgap3, Ndrg1, Egln1, Reep1, Lce1l, Tspan9,
Basp1, Gm2076, Lrrc73, Tacr1, Cox4i2, Cdc42ep2, Kctd11, Pcyt1b, Epm2a, Mdk, Plac9, Camsap3, Ghr, Fbxo41, BC030867, Tlcd3a, Dusp5, Krt19, Wnt11, H2-Q6, Pik3c2b, Prr15, Cend1, Slc8a3, Dhcr24,
Tmem200a, Ttll13, Lingo3, Egr2, Pkdcc, Sema7a, Paqr9, Fes, Inha, Kcnc3, Rcor2, Atp7b, Tspan18, Trim59, Lancl3, Plau, Loxl2, Kcng2, Cavin4, Egln3, 1700056E22Rik, Syt5, Apln, H4c18, Begain,
Ca9, Tuba1b, Tpbgl, Hs3st6, Col20a1, Dnaaf2, Cryab, Ark2c, Trpm2, Kcnb1, Lce3c, Dynap, Gm10231, Shc4, Gm13400, Dusp10, Tnfsf9, Proser2, Aatk, Rhob, Ccn1, Gm12286, Gm14387, Cd248, Stc1
